Organism: Homo sapiens
Source: Harmonizome dataset LINCS L1000 CMAP Signatures of Differentially Expressed Genes for Small Molecules
Set type: small molecule perturbation
Association: gene-small molecule associations by differential expression of gene following small molecule perturbation
Measurement: gene expression by L1000 assay

Increased expression (104):
- 1060P11.3
- A2M (alpha-2-macroglobulin)
- ACKR3 (atypical chemokine receptor 3)
- ARMCX1 (armadillo repeat containing X-linked 1)
- ATF3 (activating transcription factor 3)
- BAG3 (BAG cochaperone 3)
- BCL6 (BCL6 transcription repressor)
- BPHL (biphenyl hydrolase like)
- CCL20 (C-C motif chemokine ligand 20)
- CD9 (CD9 molecule)
- CDC42BPA (CDC42 binding protein kinase alpha)
- CDKN1A (cyclin dependent kinase inhibitor 1A)
- COL6A2 (collagen type VI alpha 2 chain)
- CPE (carboxypeptidase E)
- CSRP2 (cysteine and glycine rich protein 2)
- CTH (cystathionine gamma-lyase)
- CXCL2 (C-X-C motif chemokine ligand 2)
- CXCL8 (C-X-C motif chemokine ligand 8)
- DDIT3 (DNA damage inducible transcript 3)
- DDIT4 (DNA damage inducible transcript 4)
- DEPP1 (DEPP autophagy regulator 1)
- DNAJA1 (DnaJ heat shock protein family (Hsp40) member A1)
- DNAJB1 (DnaJ heat shock protein family (Hsp40) member B1)
- DNAJB9 (DnaJ heat shock protein family (Hsp40) member B9)
- DUSP1 (dual specificity phosphatase 1)
- EGR1 (early growth response 1)
- ELF1 (E74 like ETS transcription factor 1)
- F3 (coagulation factor III, tissue factor)
- FOS (Fos proto-oncogene, AP-1 transcription factor subunit)
- FOSB (FosB proto-oncogene, AP-1 transcription factor subunit)
- FOSL2 (FOS like 2, AP-1 transcription factor subunit)
- FOXO3 (forkhead box O3)
- FXYD6 (FXYD domain containing ion transport regulator 6)
- GABARAPL1 (GABA type A receptor associated protein like 1)
- GADD45A (growth arrest and DNA damage inducible alpha)
- GEM (GTP binding protein overexpressed in skeletal muscle)
- GNAS (GNAS complex locus)
- GPRC5B (G protein-coupled receptor class C group 5 member B)
- HERPUD1 (homocysteine inducible ER protein with ubiquitin like domain 1)
- HES1 (hes family bHLH transcription factor 1)
- HIPK1 (homeodomain interacting protein kinase 1)
- HLA-DQA1 (major histocompatibility complex, class II, DQ alpha 1)
- HSPA1A (heat shock protein family A (Hsp70) member 1A)
- HSPA6 (heat shock protein family A (Hsp70) member 6)
- HSPB1 (heat shock protein family B (small) member 1)
- HSPB8 (heat shock protein family B (small) member 8)
- HSPH1 (heat shock protein family H (Hsp110) member 1)
- HTRA1 (HtrA serine peptidase 1)
- IER5 (immediate early response 5)
- IFRD1 (interferon related developmental regulator 1)
- IGKV1-5 (immunoglobulin kappa variable 1-5)
- JUN (Jun proto-oncogene, AP-1 transcription factor subunit)
- JUNB (JunB proto-oncogene, AP-1 transcription factor subunit)
- JUND (JunD proto-oncogene, AP-1 transcription factor subunit)
- KCNK1 (potassium two pore domain channel subfamily K member 1)
- KLF9 (KLF transcription factor 9)
- KLHL21 (kelch like family member 21)
- KLHL24 (kelch like family member 24)
- KRT18 (keratin 18)
- LDLR (low density lipoprotein receptor)
- MAFF (MAF bZIP transcription factor F)
- MAOA (monoamine oxidase A)
- MEIS2 (Meis homeobox 2)
- MINDY1 (MINDY lysine 48 deubiquitinase 1)
- MNAT1 (MNAT1 component of CDK activating kinase)
- NAMPT (nicotinamide phosphoribosyltransferase)
- NEAT1 (nuclear paraspeckle assembly transcript 1)
- NFIL3 (nuclear factor, interleukin 3 regulated)
- NR4A2 (nuclear receptor subfamily 4 group A member 2)
- NR4A3 (nuclear receptor subfamily 4 group A member 3)
- NRIP1 (nuclear receptor interacting protein 1)
- OBSL1 (obscurin like cytoskeletal adaptor 1)
- PAPSS2 (3'-phosphoadenosine 5'-phosphosulfate synthase 2)
- PDLIM1 (PDZ and LIM domain 1)
- PEG3 (paternally expressed 3)
- PFKFB3 (6-phosphofructo-2-kinase/fructose-2,6-biphosphatase 3)
- PITPNC1 (phosphatidylinositol transfer protein cytoplasmic 1)
- PLK2 (polo like kinase 2)
- PLPP3 (phospholipid phosphatase 3)
- PMAIP1 (phorbol-12-myristate-13-acetate-induced protein 1)
- PPP1R15A (protein phosphatase 1 regulatory subunit 15A)
- PTGS2 (prostaglandin-endoperoxide synthase 2)
- PTK2 (protein tyrosine kinase 2)
- RELB (RELB proto-oncogene, NF-kB subunit)
- RGCC (regulator of cell cycle)
- RGS2 (regulator of G protein signaling 2)
- RHOB (ras homolog family member B)
- RIPK2 (receptor interacting serine/threonine kinase 2)
- RNF128 (ring finger protein 128)
- RSRC2 (arginine and serine rich coiled-coil 2)
- RUBCNL (rubicon like autophagy enhancer)
- SLC2A3 (solute carrier family 2 member 3)
- SOD2 (superoxide dismutase 2)
- ST18 (ST18 C2H2C-type zinc finger transcription factor)
- TIMP3 (TIMP metallopeptidase inhibitor 3)
- TIPARP (TCDD inducible poly(ADP-ribose) polymerase)
- TNFAIP3 (TNF alpha induced protein 3)
- VEGFA (vascular endothelial growth factor A)
- XBP1 (X-box binding protein 1)
- XIST (X inactive specific transcript)
- ZDHHC11 (zDHHC palmitoyltransferase 11)
- ZNF165 (zinc finger protein 165)
- ZNF331 (zinc finger protein 331)
- ZSCAN18 (zinc finger and SCAN domain containing 18)

Decreased expression (55):
ADH5, ALCAM, ANXA5, AREG, ATP10D, ATP8A1, CA12, CCNA2, CCND1, CCNF, CEMIP2, CMTM6, CRABP2, DDX3Y, DKK1, EEF1A2, FBN1, FGB, FZD7, GBE1, GOLM1, HOXA10, HOXC6, HPGD, HTATIP2,
IGFBP4, ITGBL1, LAMA3, LBR, LOX, LRBA, LTF, LY75, MFAP5, MLEC, NAT1, NFATC3, OXTR, PDLIM2, PDZK1IP1, PGM1, PLK1, PPA2, RPS4Y1, SCGB2A2, SLCO1B3, SORD, SRGN, TAGLN, TCIM,
TCN1, TMED3, UBE2E3, UCHL1, ZNF185

Gene set: BRD-K43620258_3,5-dichloro-2-hydroxy-N-(2-methoxy-5-phenylphenyl)benzenesulfonamide_T3M10_6.0_h_80.0_um
